Gene set: CRCGN016_MCF10A.TP53.M_24H:I10
Species: Homo sapiens
Database: Harmonizome dataset Carcinogenome Chemical Perturbation Carcinogenicity Signatures
Description: p-chloroaniline 100.3 um perturbation at 24 h in MCF10A.TP53.M (Carcinogenome)
Set type: small molecule perturbation
Association: gene-small molecule perturbation associations by differential expression of gene following small molecule perturbation
Measurement: gene expression by L1000 assay

Increased expression (61):
- SNAP25 (synaptosome associated protein 25)
- PDLIM1 (PDZ and LIM domain 1)
- SSBP2 (single stranded DNA binding protein 2)
- DUSP11 (dual specificity phosphatase 11)
- CIAO3 (cytosolic iron-sulfur assembly component 3)
- KLHL9 (kelch like family member 9)
- TCTN1 (tectonic family member 1)
- COMP (cartilage oligomeric matrix protein)
- SYN1 (synapsin I)
- SOCS2 (suppressor of cytokine signaling 2)
- IQGAP1 (IQ motif containing GTPase activating protein 1)
- CNRIP1 (cannabinoid receptor interacting protein 1)
- ASTN2 (astrotactin 2)
- IL13RA1 (interleukin 13 receptor subunit alpha 1)
- TMEM43 (transmembrane protein 43)
- ITGA10 (integrin subunit alpha 10)
- PRKAG2 (protein kinase AMP-activated non-catalytic subunit gamma 2)
- SYT1 (synaptotagmin 1)
- VGLL4 (vestigial like family member 4)
- SCGN (secretagogin, EF-hand calcium binding protein)
- CCL2 (C-C motif chemokine ligand 2)
- YTHDF1 (YTH N6-methyladenosine RNA binding protein F1)
- CENPC (centromere protein C)
- ANKRD49 (ankyrin repeat domain 49)
- SLC22A4 (solute carrier family 22 member 4)
- PARP16 (poly(ADP-ribose) polymerase family member 16)
- CWC25 (CWC25 spliceosome associated protein)
- COL1A2 (collagen type I alpha 2 chain)
- LRIG3 (leucine rich repeats and immunoglobulin like domains 3)
- CEP15 (centrosomal protein 15)
- TBC1D1 (TBC1 domain family member 1)
- INA (internexin neuronal intermediate filament protein alpha)
- RUNDC3A (RUN domain containing 3A)
- LSM14B (LSM family member 14B)
- XPC (XPC complex subunit, DNA damage recognition and repair factor)
- CYP4F12 (cytochrome P450 family 4 subfamily F member 12)
- WDR91 (WD repeat domain 91)
- ATF7IP2 (activating transcription factor 7 interacting protein 2)
- GABRG2 (gamma-aminobutyric acid type A receptor subunit gamma2)
- CADPS2 (calcium dependent secretion activator 2)
- PADI3 (peptidyl arginine deiminase 3)
- STMN2 (stathmin 2)
- MEGF9 (multiple EGF like domains 9)
- SMARCA1 (SNF2 related chromatin remodeling ATPase 1)
- TTLL7 (tubulin tyrosine ligase like 7)
- LRRC49 (leucine rich repeat containing 49)
- OR7A5 (olfactory receptor family 7 subfamily A member 5)
- NCSTN (nicastrin)
- GLCE (glucuronic acid epimerase)
- DFFA (DNA fragmentation factor subunit alpha)
- RASL12 (RAS like family 12)
- CRYM (crystallin mu)
- ITGA9 (integrin subunit alpha 9)
- FOCAD (focadhesin)
- STEAP3 (STEAP3 metalloreductase)
- TBC1D5 (TBC1 domain family member 5)
- S1PR4 (sphingosine-1-phosphate receptor 4)
- TDRD12 (tudor domain containing 12)
- NSG2 (neuronal vesicle trafficking associated 2)
- ELANE (elastase, neutrophil expressed)
- YPEL5 (yippee like 5)

Decreased expression (38):
CCNB1, C2CD5, XPNPEP1, NUSAP1, DEGS1, TUBA4A, NVL, EXOSC4, ATG3, ZWINT, TTC13, PCNA, PTTG1, GTPBP8, THAP11, SURF2, MEA1, RNF187, SERPINE1, PFN1, NPDC1, CAMK1, UCHL3, AK6, SMCO4,
ATP5F1E, SGK1, RNF139, EMC6, KRT14, MRPS2, GOLGA8F, NOP10, DUSP4, GNG10, GRINA, POMP, ITGAE
